Gene set: High-Throughput Transcriptome Clinical Psoriasis GSE142582 1
Species: Homo sapiens
Database: Enrichr library RNAseq Automatic GEO Signatures Human
Study: GSE142582
Set type: genes differentially expressed between conditions of a GEO RNA-seq study

Up-regulated or higher (250):
ABCA12, ABCG4, ABHD17C, ACP3, ADAT3, AKR1B10, ALDH4A1, ALOX12B, AMMECR1, APRT, AQP3, ARAP2, ARG1, ARL8B, ARSF, ATP10B, ATP6V0D1, ATP6V1C2, BDH1, BICDL2, BMAL2, C19orf33, CAPN15, CARD14, CARMIL3,
CBLC, CCDC120, CCDC85C, CCNE1, CD177, CDC42EP1, CERS3, CFB, CHI3L2, CIMAP1B, CKAP4, CLCA2, CLIP1, CLPTM1, CLPX, CNFN, CSNK1E, CTSA, CWH43, CYP4F22, CYSRT1, DCUN1D3, DENND2C, DHX32, DNAJB6,
DNM2, DSC1, DSG3, DUOX1, DUOXA1, DUSP14, EAF1, EHF, EIF4A3, EIF6, ELOVL7, EPHA2, EPHX3, EPOP, ESRP1, ESRP2, ETS2, EXOC3, FABP5, FAM89A, FBXO45, FCHSD1, FRMD8, FUT1, GATAD2A,
GATB, GBA1LP, GCOM1, GFUS, GGH, GIPC1, GLTP, GNA15, GNB2, GPR15LG, GPR87, GRB7, GRHL3, GSDMC, GSTP1, HAL, HDGF, HIP1R, HK2, HMGB3, IFI27, IL36G, IL36RN, IMPA2, INA,
IPPK, IRF9, ITPKC, ITSN2, JUP, KCNK1, KCNK6, KCTD11, KLK11, KLK8, KMT5A, KRT78, KRT80, KRTDAP, LAD1, LCE3D, LEO1, LMO7, LRP10, LTB4R, LTBR, LY6D, LYNX1, LYPD3, LYPD5,
MAPK6, MARK2P9, MBD1, MFHAS1, MICALL1, MINK1, MPHOSPH6, MROH6, MYB, MYBL2, MYO1E, MYO5B, NAPRT, NCCRP1, NDEL1, NEU2, NIPAL4, NLRX1, NMU, NOD2, NT5C3A, OAS3, P2RY1, PARP9, PDLIM1,
PDZK1IP1, PGM2, PHAF1, PHLDB3, PI3, PIM1, PKP3, PLA2G3, PLA2G4B, PLA2G4D, PLA2G4E, PLD2, PLIN3, PLPP2, PPL, PPP2R2C, PPP4R1, PRRG4, PRSS3, PSMC5, PYCARD, RAB25, RAB35, RABGEF1, RALBP1,
RALGPS2, REEP4, RELL2, RGS20, RHBDF2, RNF126, RNF144B, RNF222, RP1-20N18.10, RPS6KA4, RPS6KB2, RRAGC, RTCB, S100A14, S100A7, S100A8, S100A9, SACK1C, SBNO2, SCNN1A, SCRIB, SDCBP2, SDR16C5, SDR9C7, SERPINB8,
SIRT7, SLC10A6, SLC22A3, SLC25A13, SLC28A3, SLC39A6, SLC5A1, SLC6A11, SLCO4A1, SLURP1, SPRR2A, SPRR2B, SPRR2D, SPRR2E, SPRR2G, SQLE, ST14, STAT1, STAT2, STAT3, TAP1, TEAD4, TFDP1, TGM1, TGM3,
TJP2, TMC5, TMCC3, TMEM165, TMEM184A, TMEM40, TMEM45B, TMEM54, TMEM79, TMPRSS13, TOLLIP, TPX2, TRAF7, TRIM10, TRIM16, TRIM25, TTC39A, TUT7, UCK2, UGT1A7, VSIG10L, WFDC12, ZC3H12A, ZNF598, ZWINT

Down-regulated or lower (250):
ABCA3, AC092835.2, AC138969.4, AC240274.1, ACSBG1, ACSF2, ACSM3, ACVR2B, ADAMTS8, AKAP19, AMIGO1, AMOT, ANKAR, ANO5, APOE, AR, ARHGEF10, ARMH4, ATF2, ATL1, ATM, ATP13A5, BBS10, BBX, BCKDHB,
BOC, BP-21264C1.1, BTBD8, BTC, C5orf46, CA3, CACNA2D2, CADM1, CASD1, CBX6, CCDC110, CCDC121, CCDC126, CD200R1, CDH12, CDR1, CEP68, CEP85L, CFAP44, CHAD, CHADL, CHPT1, CHRM4, CLDN8, CMTM4,
CNKSR2, CNTNAP4, CPNE4, CPZ, CRELD1, CSRNP3, CTTNBP2, CYB5A, DCBLD2, DCUN1D4, DKK2, DNMT3A, DSCAML1, DUSP19, DZIP3, EDIL3, FADS1, FAM117A, FAM149A, FAM171B, FHOD3, FNBP1L, FOXO6, FPGT, FUT8,
FUT9, GABRP, GAS2L3, GFRA1, GLCE, GNG7, GPRASP1, GPRASP2, GSAP, GXYLT2, HAUS7, HES1, HMGCLL1, HPGDS, HS3ST4, HS6ST2, HSD11B1, HSD17B13, ID4, IGIP, IL33, JRKL, KBTBD6, KBTBD7, KCNA3,
KCTD7, KIF3A, KIF5C, KLHDC1, KRT15, KRT77, KRT79, LDLRAD4, LEF1, LONRF2, LRRIQ3, LRRN1, LY75, LYPD6, LYPLAL1, MATN2, MEGF6, MGAT4A, MOSPD2, MSI2, MYEOV, NBPF1, NCAM1, NCAM2, NCKAP5,
NFIB, NINL, NR3C2, NRG2, NTRK2, OSR1, PAK5, PCDHGA6, PCMTD1, PDE7A, PDGFA, PECR, PIEZO2, PKD1P1, PKDREJ, PLAG1, PLEKHA6, PLEKHH1, PLPP4, PNMA8B, POSTN, PPFIBP1, PRELID2, PRIMPOL, PTAR1,
PTCHD4, PURA, RAB30, RAB3B, RASSF6, RASSF9, RGS11, RGS7, RNF150, RP1-145M24.1, RP11-1280N14.3, RP11-255H23.2, RP11-266L9.3, RP3-468K18.7, SALL2, SAMD5, SCARB1, SCCPDH, SCN8A, SEMA5A, SIRPAP1, SLAIN1, SLC27A6, SLC46A3, SLCO4C1,
SLITRK5, SLITRK6, SORL1, SOWAHB, SOX5, SP4, SPEF2, SSPN, ST6GAL1, ST8SIA6, SYDE2, SYNJ2BP, TBX18, TDRP, TET1, TGFB2, TGFBI, TIGD7, TMEM8B, TMOD2, TNIK, TNN, TRPC1, TSC22D1, TTBK2,
TTC3, TTC38, TUB, TXNDC16, UGT3A2, WNK2, YBX2, ZBTB44, ZFP90, ZMAT1, ZNF117, ZNF124, ZNF14, ZNF189, ZNF204P, ZNF214, ZNF221, ZNF229, ZNF248, ZNF254, ZNF320, ZNF334, ZNF33B, ZNF347, ZNF354C,
ZNF385D, ZNF415, ZNF417, ZNF483, ZNF491, ZNF493, ZNF510, ZNF540, ZNF546, ZNF559, ZNF559-ZNF177, ZNF583, ZNF594, ZNF608, ZNF615, ZNF626, ZNF667, ZNF680, ZNF709, ZNF726, ZNF737, ZNF780B, ZNF816, ZNF84, ZNF91
